Organism: Mus musculus
Source: Enrichr library TF Perturbations Followed by Expression
Set type: genes differentially expressed after knockdown, knockout, mutation or overexpression of the named gene
Resource: http://www.ncbi.nlm.nih.gov/geo/

Up-regulated or higher (216):
Anxa5, Eif4a1, Pomp, Lefty1, Prdx2, Serinc1, Pin1, Snhg3, Uqcrc2, Rpl35, Eif2s1, Gng10, Rps27a, Gsn, Rps24, Lefty2, Atp5po, Vim, Eif1, Tuba1a, Eif4a2, Rpl19, Jpt1, Tma7, Sh3bgrl,
NR1I4, Nme2, Mrps24, Ptgs2, Rpl10a, Psme2, Bloc1s2, Tceal9, Cnih1, Cks2, Serpine1, Tomm5, H2bc13, Dynlt3, Cdh11, Srp14, Otx2, Manf, Cnn2, Acta2, Rpl39l, Atp5pd, Hspa8, Rpl22l1, Prdx1,
Gstp1, Pdcd10, Lgals1, Idh1, Rps13, Coa3, Ckb, Fabp5, Skp1, Rpl26, Dynll1, Ctsd, Rpl12, Lsm5, Gsto1, Tmsb4x, H2az1, Rpl9, Rpl27, Rps5, Rpl7, Nudcd2, Prss23, Rps15a, Ei24,
Calm1, Ccng1, S100a4, Rps11, Thbs1, Hnrnph1, Atp5mk, Ube2a, Lypla1, Ywhae, Cav1, Fnta, Xbp1, Tbrg1, Mreg, Ciao2a, Snrpe, Nptn, Hmga2, Ppib, Atp5f1b, Gpx4, Ppia, Ccn2, Paip2,
Selenok, Anxa1, Znhit3, Serpine2, Hint1, Rpl22, Pdpn, Cstb, Slc25a20, Ubald2, Tagln, Txndc17, Pno1, Psma5, Psmb3, Rps12, Clic1, Mrpl22, Selenow, Rpl32, Fn1, Ldhb, Rps15, Cald1, Rpl31,
Eif2s2, Timm23, Col1a2, Abracl, Tpm2, Wsb1, H19, Gpx1, Ecm1, Ran, Cdkn1a, Ndufb9, Psma7, Rbm7, Calcoco2, Spp1, Tvp23b, Vbp1, Dppa3, Sparc, Rps10, H2bc4, Rps27l, Sat1, Bgn,
Rap1b, Sptssa, Upp1, Psma6, Actr2, Grem1, Ywhaq, Gng11, Rpl38, Myl9, Sec61b, Tomm20, Rpl7a, Timp2, Psmd14, Tcea1, Tpm4, Rpl34, Psmb6, Canx, Esd, Tmem50a, S100a10, Timp1, Naa20,
S100a6, Phb1, Tpm1, Fam25a, Cripto, Tnc, Laptm4a, Cox4i1, Rack1, Cox7a2, Set, Rplp0, Rpl15, Npl, Gabarapl2, Itm2b, Rps8, Actg1, Sar1b, P4hb, Slc25a4, Atp5pb, Naca, Btf3, Dstn,
Eef1e1, Hspa5, Rpl35a, Cpe, Rpl36, Sqstm1, Rps19, Calr, Gcsh, Rps9, Ssr3, Igfbp2, Mad2l1, Eif3e, Cd44, Klhl13

Down-regulated or lower (315):
Eif3k, Snrpn, Slc29a1, Rrs1, Phf5a, Lap3, Rybp, Rpa1, Mrpl39, Mthfd1, Mcm3ap, Mest, Rplp1, Psmb7, Cdc34, Ldha, Incenp, Aprt, Ubxn2a, Cdc20, Cox6b1, Srm, Hnrnpd, Trim28, Bms1,
Cct2, Lmnb1, Leo1, Exosc7, Ruvbl1, Bub1b, Usp7, Plrg1, Nr0b1, Vdac2, Apex1, Eif3a, Tars1, Tsc22d1, Fem1b, Tjp2, Ezh2, Snrpa, Rpl36a, Ifitm1, Pnp, Dhx9, Cdh1, Prmt5, Dek,
Mcm2, Ltbp4, Hnrnpu, Cdk11b, Snrpa1, Usp39, Ppm1g, Kdm1a, Polr1c, Nars1, Pfdn6, Xrcc5, Tipin, MT2A, Msh6, Pabpc1, Nup107, Ltv1, Gars1, Anp32b, Uqcrb, Tuba4a, Slc2a1, Ddx3x, Rabggtb,
Mrps18b, Prpf8, Mcm7, Polr2l, Ctnnbl1, Fbxo5, Parl, Pou5f1, Ifitm3, Ube2c, Tmem230, Nme1, Cfl1, Snx3, Aggf1, Klf2, Sf3b1, Cdca8, Snhg8, Kif20a, Cdt1, Pgam1, Ddx39b, Fam169a, Ssrp1,
Polr2k, Fus, Aamp, U2af1, Ajuba, Atp5f1a, Mcm5, Eif4a3, Bmp4, Lars1, Srsf5, Mki67, Ccz1, Wdr43, Got1, Mtf2, Apoe, Fbxo15, Vcp, Hnrnpf, Uchl3, Hspb1, Samm50, Dnmt3l, L1td1,
Anapc13, Farsb, Hnrnpm, Cct7, Tcl1, Jarid2, Mdh2, Sod2, Rps29, Rnps1, Zfp42, Iars1, Hnrnpab, Lin28a, Wdr3, Mettl5, Sap30, Mcm3, Eef1g, Thumpd1, Mrpl18, Pdap1, Tkt, Sp1, Serf2,
Atp5pf, Tdh, Sgk1, Nucleolin, Eif4b, Mtx1, Stip1, Pcbp1, Esf1, Imp3, Hspd1, Slc2a3, Wdr82, Manba, Msh2, Rrm2, Slc3a2, Anp32e, Utp3, Ctnna1, Nelfa, Rars1, Cse1l, Plk1, Nup93,
Hspa9, Caprin1, Cwc22, Sf3b5, Nop58, Sox2, Ssr2, Chchd2, Pkm, Ifitm2, Ppa2, Tmem131, Phax, Noct, Psat1, Cdc123, Nedd8, Gart, Arhgap11a, Rsl1d1, Nasp, Ptma, Dcp2, Asns, Pum1,
Mcm6, Tgif1, Ftsj3, Mrpl42, Psma2, Myl12b, ADSS, Fiz1, Ivns1abp, Ooep, Pcna, Cpsf1, Magoh, Tomm6, Phc1, Slc7a3, Snx17, Zc3h15, Pdha1, Kif22, Cdc5l, Eras, Bccip, Rbbp7, Serbp1,
Gsta4, Ak2, Ints5, Parp2, Actn4, Ndufa6, Stmn2, Rrm1, Gtf2e2, Gtpbp4, Sub1, Smc4, Sf3a3, Mrfap1, Dhx16, Gab1, Cstf2t, Nup62, Nanog, Ndufs1, Stmn1, Akap12, Pim3, Akirin2, Krt18,
Pfkl, Ppp2r1a, Cox8a, Eif3d, Adprh, Ccna2, Polr2f, Tfdp1, Ranbp1, Hnrnpa0, Hirip3, Sars1, Fbl, Trmt112, Usp1, Utp20, Ruvbl2, Cfdp1, Hk2, Mcm4, Atic, Lyar, Hmces, Swi5, Smarca5,
Eed, Krt8, Klf5, Impdh2, Sfr1, Tcerg1, Prpf19, Parp1, Ddx17, Lig1, Snrpg, Ctnnb1, Ppid, Eif3b, Ik, Ppa1, Dnajc8, Tpi1, Park7, Polr2b, Amd1, Nolc1, Eif3c, Hat1, Pbdc1,
Nsun2, Psrc1, Morc1, Glul, Rpa2, Chchd10, Glo1, Ubr5, Nedd4, Xpnpep1, Rcc2, Mkrn1, Mylpf, Tex10, Ppdpf

Gene list: KLF5 KO MOUSE GSE9244 CREEDSID GENE 580
Study: GSE9244
